# AFF3

Organism: Homo sapiens
Source: CM4AI KOLF21J CRISPRi Gene Perturbation Atlas, Harmonizome

Up-regulated genes (221):
ACKR1, ACLY, ACP5, ACVR1C, ACVRL1, AGAP2, AKIP1, ALDOB, AMN, ANAPC13, AP5B1, APPL1, AQP1, ARGFX, ASB15, ASB17, ASIC3, ATP6AP1, AVPR1B, B4GALNT2, BNC1, C17orf107, C1orf162, C1QTNF8, C21orf140,
C2CD4A, C4BPA, CALCA, CD28, CD5L, CEACAM16, CEACAM20, CEACAM8, CES3, CGB7, CHADL, CHRM3, CIBAR2, CIROP, CLDN16, CLEC19A, CLEC9A, CLRN1, CMTM8, CPSF1, CREB3L3, CRYAA, CSF2, CTAGE15, CTSB,
CTXN2, CXCL1, CXCR2, CYP2C19, CYP3A43, CYSLTR1, DDX53, DIPK1C, DMTN, DNAJC22, DNASE1L3, DRC12, DUOX2, DUSP29, ECI1, EFCAB6, EIF3C, ELAVL4, ENKD1, ERAS, ERICH6B, ERVV-1, ESPNL, FAM153A, FAM209A,
FOLR3, FOXG1, FOXQ1, GALP, GATA2, GCM2, GNPNAT1, GOLGA3, GPR179, GRP, GRXCR2, HCN2, HIC1, HIGD2B, HNF4A, HORMAD2, HSPB9, INSM1, IRX4, ISLR, KANK2, LGALS2, LHFPL5, LOC107986837, LOC122455340,
LOC124901449, LRRC70, LRTM3, LUZP4, MAZ, MEIOSIN, MFN2, MLANA, MORN5, MOS, MS4A18, MS4A7, MSANTD1, MUCL3, MYADML2, NABP2, NECTIN4, NLRP3, NSRP1, NSUN5, OAZ3, OR2AJ1, OR52N5, ORM2, OTOF,
PABPC4, PAPOLB, PAX4, PCDHA5, PCYT1B, PHACTR3, PIGZ, PKD2L1, PKP1, PLA2G4E, PLB1, PLGLB1, PODNL1, POTEF, POU2AF1, PPBP, PRAP1, PRDM1, PRDM9, PRODH2, PRR4, PRSS21, PSG3, PTH2, RCCD1,
RD3, REELD1, RGCC, RHBDL3, RIMBP2, RNASE9, RSPH10B, RSPO3, RTN4RL1, SAA1, SCIMP, SERINC3, SETBP1, SFTA2, SFTPB, SGTB, SLC10A5, SLC13A5, SLC25A19, SLC25A34, SLC38A11, SLC49A4, SLC51A, SLC52A1, SLC6A17,
SLC6A7, SMIM38, SON, SPATA31F1, SPIC, SPOCK2, SPRR2E, SPTBN2, SRGN, SULT1A4, SYNC, SYNGAP1, SYT17, TAF4B, TAS2R13, TAT, TBX1, TBXT, TEX29, THRSP, THTPA, TLCD4, TM4SF20, TMEM132D, TMEM176A,
TMEM236, TMEM271, TMPRSS4, TMSB15B, TNFRSF6B, TREX2, TRPC5OS, TSNAXIP1, TTC24, TTLL3, UGT2B4, UMODL1, UTS2R, VIP, VWA3B, VWA7, ZBED8L, ZFP92, ZNF132, ZNF441, ZNF469
